# BE-28-WW67_0.1uM

Organism: Homo sapiens
Source: Harmonizome dataset NIBR DRUG-seq U2OS MoA Box Gene Expression Profiles
Set type: drug perturbation
Association: gene-drug perturbation associations by differential expression of gene following drug perturbation
Measurement: gene expression by RNA-seq

Dose=0.1uM, Pyroxamide, Histone Deacetylase (HDAC) Inhibitors targeting HDAC9, HDAC5, HDAC7, HDAC8, HDAC11, HDAC10 (Novartis, 4996)

Increased expression (24):
ATOX1, COX8A, RPS27, BATF, SNRPB, EIF5AL1, SSNA1, MTLN, RPL18, COX6B1, RPL35A, C19orf33, RPS14, GAPDH, RPL37A, UQCRFS1, HMGA1, RPL41, UQCC3, NDUFA9, FKBP2, RPS15, NDUFB10, WDR46

Decreased expression (4):
- RPL11 (ribosomal protein L11)
- NFKBIA (NFKB inhibitor alpha)
- ARID1B (AT-rich interaction domain 1B)
- NDN (necdin, MAGE family member)

Link: https://pubchem.ncbi.nlm.nih.gov/compound/4996
